CPC006 HEC108 6H-BRD-K71726959-122.55
Homo sapiens, Enrichr library LINCS L1000 Chem Pert

Set type: genes differentially expressed after treatment with a drug or compound
Resource: https://clue.io/

Up-regulated or higher (39):
ABHD2 ACACA ADGRE5 AHCYL2 APOA1 APOE AZI2 BAG3 BAX BCAT1 CCL19 CD3E CDC14B CHCHD7 CIB2 CNOT6 CRB1 DECR2 DHRS12 DNAJB4 DRD1 ENPP1 FBXO38 GAPDH GREM2
HCG4B HLA-DQB1 HTR5A IDH3A ITCH KAZN MIR9-1HG MTMR1 NTRK2 SQOR TACC2 TESK1 TJP1 VIPAS39

Down-regulated or lower (64):
ADRA1A, ARHGDIA, BAG4, BRD3OS, CLOCK, CRBN, CTSE, DYNC1LI2, EDA2R, FBLN2, FOXM1, GAPDH, GJB3, GPD2, H2BC8, IGHM, INF2, ING1, IQSEC3, KLHDC2, KLRC3, LSR, MAP2K2, MARS1, MEIS3P1,
MT1G, MTMR7, NBR1, NCR3, NOX4, NPEPL1, NPRL3, OR7C1, PKLR, PLXDC1, PLXNA1, PODXL, PPP1R14B, PRX, REEP4, RGS5, RNASEH2A, RPA1, RPL18, RREB1, SERPINB13, SIGLEC8, SIKE1, SLC22A1, SLC29A1,
SLCO5A1, SMYD3, SOD2, SPICE1, SPINK2, SSTR3, TBC1D16, TGFB2, TM4SF1, TOMM70, TRPM3, VEGFA, XK, ZNF512B
